Organism: Homo sapiens
Source: Harmonizome dataset LINCS L1000 CMAP Signatures of Differentially Expressed Genes for Small Molecules
Set type: small molecule perturbation
Association: gene-small molecule associations by differential expression of gene following small molecule perturbation
Measurement: gene expression by L1000 assay

Increased expression (108):
- 1060P11.3
- ACP3 (acid phosphatase 3)
- ACSL5 (acyl-CoA synthetase long chain family member 5)
- ADGRF5 (adhesion G protein-coupled receptor F5)
- AHSG (alpha 2-HS glycoprotein)
- ALB (albumin)
- ALCAM (activated leukocyte cell adhesion molecule)
- ALDH1A2 (aldehyde dehydrogenase 1 family member A2)
- ALDH3A2 (aldehyde dehydrogenase 3 family member A2)
- AMBP (alpha-1-microglobulin/bikunin precursor)
- AP3S1 (adaptor related protein complex 3 subunit sigma 1)
- APOA1 (apolipoprotein A1)
- APOA2 (apolipoprotein A2)
- APOB (apolipoprotein B)
- APOC3 (apolipoprotein C3)
- APOH (apolipoprotein H)
- ASPN (asporin)
- ASRGL1 (asparaginase and isoaspartyl peptidase 1)
- ATP6AP2 (ATPase H+ transporting accessory protein 2)
- BAD (BCL2 associated agonist of cell death)
- C9 (complement C9)
- CCL20 (C-C motif chemokine ligand 20)
- CCND2 (cyclin D2)
- CFB (complement factor B)
- CFTR (CF transmembrane conductance regulator)
- CHN2 (chimerin 2)
- CLGN (calmegin)
- CLIC5 (CLIC family member 5)
- COL3A1 (collagen type III alpha 1 chain)
- COL5A1 (collagen type V alpha 1 chain)
- CP (ceruloplasmin)
- CRLF1 (cytokine receptor like factor 1)
- CRP (C-reactive protein)
- CYP3A5 (cytochrome P450 family 3 subfamily A member 5)
- DACH1 (dachshund family transcription factor 1)
- DKK3 (dickkopf Wnt signaling pathway inhibitor 3)
- DPYSL2 (dihydropyrimidinase like 2)
- DSE (dermatan sulfate epimerase)
- EIF5A (eukaryotic translation initiation factor 5A)
- F13A1 (coagulation factor XIII A chain)
- FABP1 (fatty acid binding protein 1)
- FGL1 (fibrinogen like 1)
- FKBP1B (FKBP prolyl isomerase 1B)
- FLRT2 (fibronectin leucine rich transmembrane protein 2)
- GC (GC vitamin D binding protein)
- GGH (gamma-glutamyl hydrolase)
- GHITM (growth hormone inducible transmembrane protein)
- GNG10 (G protein subunit gamma 10)
- GPM6A (glycoprotein M6A)
- HAMP (hepcidin antimicrobial peptide)
- HNMT (histamine N-methyltransferase)
- HOMER2 (homer scaffold protein 2)
- HRG (histidine rich glycoprotein)
- IGFBP1 (insulin like growth factor binding protein 1)
- IGFBP2 (insulin like growth factor binding protein 2)
- IGFBP7 (insulin like growth factor binding protein 7)
- IQGAP2 (IQ motif containing GTPase activating protein 2)
- ITGAV (integrin subunit alpha V)
- ITIH3 (inter-alpha-trypsin inhibitor heavy chain 3)
- ITM2A (integral membrane protein 2A)
- KCNMA1 (potassium calcium-activated channel subfamily M alpha 1)
- KCTD12 (potassium channel tetramerization domain containing 12)
- LAPTM4B (lysosomal protein transmembrane 4 beta)
- LBH (LBH regulator of Wnt signaling pathway)
- LGR5 (leucine rich repeat containing G protein-coupled receptor 5)
- LMO4 (LIM domain only 4)
- LYPLA1 (lysophospholipase 1)
- MAGEA6 (MAGE family member A6)
- MAN1A1 (mannosidase alpha class 1A member 1)
- MAOA (monoamine oxidase A)
- MLPH (melanophilin)
- NEK7 (NIMA related kinase 7)
- NLRP2 (NLR family pyrin domain containing 2)
- NREP (neuronal regeneration related protein)
- PGK1 (phosphoglycerate kinase 1)
- PHYH (phytanoyl-CoA 2-hydroxylase)
- PLEKHB1 (pleckstrin homology domain containing B1)
- PLOD2 (procollagen-lysine,2-oxoglutarate 5-dioxygenase 2)
- PPP1CB (protein phosphatase 1 catalytic subunit beta)
- PSPH (phosphoserine phosphatase)
- PXDN (peroxidasin)
- RARRES2 (retinoic acid receptor responder 2)
- REEP5 (receptor accessory protein 5)
- RNASE6 (ribonuclease A family member 6)
- RPS4Y1 (ribosomal protein S4 Y-linked 1)
- SCML1 (Scm polycomb group protein like 1)
- SDC2 (syndecan 2)
- SDCBP (syndecan binding protein)
- SELENOP (selenoprotein P)
- SEMA3C (semaphorin 3C)
- SERPINA7 (serpin family A member 7)
- SERPIND1 (serpin family D member 1)
- SFRP4 (secreted frizzled related protein 4)
- SNAP25 (synaptosome associated protein 25)
- SPINK1 (serine peptidase inhibitor Kazal type 1)
- STAB1 (stabilin 1)
- STEAP1 (STEAP family member 1)
- THY1 (Thy-1 cell surface antigen)
- TMC5 (transmembrane channel like 5)
- TMED7 (transmembrane p24 trafficking protein 7)
- TMEM14B (transmembrane protein 14B)
- TPM2 (tropomyosin 2)
- TSPAN8 (tetraspanin 8)
- TUBA1A (tubulin alpha 1a)
- UBE2E3 (ubiquitin conjugating enzyme E2 E3)
- VIM (vimentin)
- VNN1 (vanin 1)
- ZNF532 (zinc finger protein 532)

Decreased expression (130):
ID3, SCGB2A2, DNTTIP2, NFE2L2, PLK2, IER3, CEBPA, SERPINB3, TFF1, NFIL3, SFRP1, CBR3, MYC, PTPRO, CCNE2, TOX3, FASTKD5, KRT5, APOLD1, HBB, BAMBI, ID1, LTF, CDC42EP4, AURKA,
SUV39H1, S100P, PHLDA1, MAFF, LYPD3, EGR3, DDIT4, HOXC6, ATF3, BCL6, TCF7L2, SPRR1A, IGKV1-5, KRT6B, FOSL1, ZBTB18, CCN1, HMOX1, GATA2, ZFP36L2, AREG, WEE1, KRT17, SLPI, ZFAND5,
ADM, FMO1, BHLHE40, TFAP2C, BTG2, ZFP36, SOX9, CDC25A, KRT81, SPRR2B, SPRR1B, CXCL8, KRT14, RGS1, PKP1, IGHM, SIK1, DLX2, NTRK2, SGK1, MAT2A, ARID4B, DKK1, TFAP2A, GADD45B,
SPRR3, IER2, DNAJB1, BTG1, TPD52L1, IGFBP6, IER5, TFB2M, GEM, TIPARP, CCN2, SCAF8, PFKFB3, DUSP5, NR4A2, LYZ, PPFIBP2, CYP1B1, RAP2B, KLF10, GATA3, RARRES1, NQO1, FZD7, JUNB,
CDKN1B, SMAD7, GNAS, DUSP4, NOP56, KRT15, CA12, TSC22D2, WNT5A, SERPINB5, RBM15, CD55, NFKBIA, RBM34, CXCL13, CEBPD, EGR2, AHNAK2, KRT6A, SLC20A1, TXNIP, CITED2, KRT13, DSG3, KANK1,
MALL, HES1, MKNK2, IGL, CDCA4

Gene list: BRD-K79090631_CGP-60474_BT20_3_h_3.33_um
